MGS693 Murine age2mo heart mdx and Cmah KO v mdx GSE16438
Mus musculus, Enrichr library SysMyo Muscle Gene Sets

Study: GSE16438
Set type: genes differentially expressed in disease samples or models against controls
Resource: http://sys-myo.rhcloud.com/

Up-regulated or higher (153):
AI661453, Mzb1, Bid, Cda, Bean1, Smim19, Dand5, Tpmt, Scx, Lrrc52, Vpreb3, Flicr, Ndufa11, Cnn2, Ggta1, Adora1, Mst1r, Agt, Xaf1, Pdcd2l, Isg20, Ydjc, Nat10, Hes6, Scnm1,
Ift88os, Il4ra, Ddx24, Sertad3, Hyal2, Map6, Ighd, Lhpp, Cma1, Shmt2, Itga10, Bcl3, Clp1, Tyw3, Pitpnm1, Sfpq, Gga1, Ints11, Arhgap45, Calml4, Oma1, Ppef2, Mup3, Ikzf1, Tmem17,
Mrps27, S100a9, Cyba, Alad, Tmem102, Nhlrc1, Rab19, Foxd3, Bri3, P4htm, Hes1, Ppih, Rasl11a, Nxn, Sybu, Ms4a8a, Tubb6, Adh6a, 5033404E19Rik, Polr1e, Lynx1, Lat, Rfx2, Lmod1, 1700105P06Rik,
Lrrc1, 9130008F23Rik, Nxt1, Tmem222, Wfdc1, Lexis1, Gchfr, Med22, Ttc34, AI467606, Tmem120a, Igha, Fkbp5, Dctd, Zfp764l1, Ptch2, Irx1, Fam151b, AV099323, Ndp, AW011738, Cd2, Spag7, Plekhb1, Mlx,
Gm26740, Pold1, 4930592C13Rik, Rnase6, Fbln7, Bcs1l, Cnfn, Phf5a, Rnd1, Btd, Sh3bgrl2, Kcne1, Ada, Vat1, Tpgs1, Uchl1, T2, Crnde, Hspbp1, A630072M18Rik, Cd52, Nr1h2, Tomm20l, Blk, Aqp5,
Dbh, Ptpn22, Ttll12, Crip1, Frmd8, Gm5129, Rab35, Dnah6, Btbd17, Hdac4, Cd37, Marchf9, H2-DMa, Slc52a3, Gzma, Them6, Slc2a6, Ntn5, Mapk11, H2-DMb2, Lgals7, Nmral1, Wrap73, Duoxa1, Stub1,
Serpina3c, Gpr35, Arhgap27
